# BRD-K40175214_torin-1_HS578T_24_h_3.33_um

Organism: Homo sapiens
Source: Harmonizome dataset LINCS L1000 CMAP Signatures of Differentially Expressed Genes for Small Molecules
Set type: small molecule perturbation
Association: gene-small molecule associations by differential expression of gene following small molecule perturbation
Measurement: gene expression by L1000 assay

Increased expression (132):
- 1060P11.3
- ABCG1 (ATP binding cassette subfamily G member 1)
- ADIRF (adipogenesis regulatory factor)
- AHNAK2 (AHNAK nucleoprotein 2)
- AMDHD2 (amidohydrolase domain containing 2)
- AMIGO2 (adhesion molecule with Ig like domain 2)
- ANGPTL2 (angiopoietin like 2)
- ANKRD10 (ankyrin repeat domain 10)
- ANKRD36B (ankyrin repeat domain 36B)
- ANXA4 (annexin A4)
- BPHL (biphenyl hydrolase like)
- CAMK2N1 (calcium/calmodulin dependent protein kinase II inhibitor 1)
- CAMLG (calcium modulating ligand)
- CBLB (Cbl proto-oncogene B)
- CCNB1IP1 (cyclin B1 interacting protein 1)
- CCND1 (cyclin D1)
- CHN1 (chimerin 1)
- CHN2 (chimerin 2)
- CIRBP (cold inducible RNA binding protein)
- CITED2 (Cbp/p300 interacting transactivator with ED-rich tail 2)
- COL10A1 (collagen type X alpha 1 chain)
- COL6A1 (collagen type VI alpha 1 chain)
- COX7A1 (cytochrome c oxidase subunit 7A1)
- CREB1 (cAMP responsive element binding protein 1)
- DEFB1 (defensin beta 1)
- DIP2C (DIP2 acetate--CoA ligase C (putative))
- DKK1 (dickkopf Wnt signaling pathway inhibitor 1)
- DKK3 (dickkopf Wnt signaling pathway inhibitor 3)
- DOK5 (docking protein 5)
- DSP (desmoplakin)
- EFNB2 (ephrin B2)
- EIF3D (eukaryotic translation initiation factor 3 subunit D)
- EIF4A1 (eukaryotic translation initiation factor 4A1)
- ETHE1 (ETHE1 persulfide dioxygenase)
- F13A1 (coagulation factor XIII A chain)
- F2R (coagulation factor II thrombin receptor)
- FN1 (fibronectin 1)
- FNBP1 (formin binding protein 1)
- FOSB (FosB proto-oncogene, AP-1 transcription factor subunit)
- GADD45B (growth arrest and DNA damage inducible beta)
- GPNMB (glycoprotein nmb)
- GSE1 (Gse1 coiled-coil protein)
- H2AC25 (H2A clustered histone 25)
- HMGA2 (high mobility group AT-hook 2)
- HOXD1 (homeobox D1)
- IGBP1 (immunoglobulin binding protein 1)
- IRS1 (insulin receptor substrate 1)
- IRS2 (insulin receptor substrate 2)
- JAG1 (jagged canonical Notch ligand 1)
- KLF6 (KLF transcription factor 6)
- KLF7 (KLF transcription factor 7)
- KLHL21 (kelch like family member 21)
- KLHL24 (kelch like family member 24)
- KLK8 (kallikrein related peptidase 8)
- LAMC2 (laminin subunit gamma 2)
- LETMD1 (LETM1 domain containing 1)
- LGALS3 (galectin 3)
- MAFF (MAF bZIP transcription factor F)
- MFAP5 (microfibril associated protein 5)
- MFGE8 (milk fat globule EGF and factor V/VIII domain containing)
- MMP11 (matrix metallopeptidase 11)
- MXRA7 (matrix remodeling associated 7)
- MYC (MYC proto-oncogene, bHLH transcription factor)
- N4BP2L1 (NEDD4 binding protein 2 like 1)
- N4BP2L2 (NEDD4 binding protein 2 like 2)
- NCOA3 (nuclear receptor coactivator 3)
- NOTCH2NLA (notch 2 N-terminal like A)
- NPC1 (NPC intracellular cholesterol transporter 1)
- NPDC1 (neural proliferation, differentiation and control 1)
- NPIPB3 (nuclear pore complex interacting protein family member B3)
- NR4A2 (nuclear receptor subfamily 4 group A member 2)
- NT5E (5'-nucleotidase ecto)
- OGT (O-linked N-acetylglucosamine (GlcNAc) transferase)
- OPTN (optineurin)
- P4HTM (prolyl 4-hydroxylase, transmembrane)
- PDE9A (phosphodiesterase 9A)
- PILRB (paired immunoglobin like type 2 receptor beta)
- PLAT (plasminogen activator, tissue type)
- PLAU (plasminogen activator, urokinase)
- PLCG2 (phospholipase C gamma 2)
- PLXNA1 (plexin A1)
- PNRC1 (proline rich nuclear receptor coactivator 1)
- PTPRO (protein tyrosine phosphatase receptor type O)
- PTTG1IP (PTTG1 interacting protein)
- PXDC1 (PX domain containing 1)
- RAB40B (RAB40B, member RAS oncogene family)
- RAMP1 (receptor activity modifying protein 1)
- RBCK1 (RANBP2-type and C3HC4-type zinc finger containing 1)
- RGS10 (regulator of G protein signaling 10)
- RIPK4 (receptor interacting serine/threonine kinase 4)
- RPL10 (ribosomal protein L10)
- RSRP1 (arginine and serine rich protein 1)
- SAT1 (spermidine/spermine N1-acetyltransferase 1)
- SEMA3C (semaphorin 3C)
- SERPINB2 (serpin family B member 2)
- SERPINE1 (serpin family E member 1)
- SH3BP5 (SH3 domain binding protein 5)
- SLC35E2B (solute carrier family 35 member E2B)
- SNHG32 (small nucleolar RNA host gene 32)
- SOD2 (superoxide dismutase 2)
- SPON2 (spondin 2)
- SRSF7 (serine and arginine rich splicing factor 7)
- STAB1 (stabilin 1)
- STX1A (syntaxin 1A)
- SULF1 (sulfatase 1)
- TFPI (tissue factor pathway inhibitor)
- TFPI2 (tissue factor pathway inhibitor 2)
- TIMP3 (TIMP metallopeptidase inhibitor 3)
- TLE1 (TLE family member 1, transcriptional corepressor)
- TMPRSS3 (transmembrane serine protease 3)
- TPP1 (tripeptidyl peptidase 1)
- TPR (translocated promoter region, nuclear basket protein)
- TRA2A (transformer 2 alpha homolog)
- TRAK2 (trafficking kinesin protein 2)
- TRAPPC6A (trafficking protein particle complex subunit 6A)
- TSPAN5 (tetraspanin 5)
- TTC17 (tetratricopeptide repeat domain 17)
- TTC3 (tetratricopeptide repeat domain 3)
- UBE2B (ubiquitin conjugating enzyme E2 B)
- VAT1 (vesicle amine transport 1)
- VPS41 (VPS41 subunit of HOPS complex)
- WASHC4 (WASH complex subunit 4)
- WDR13 (WD repeat domain 13)
- XIST (X inactive specific transcript)
- ZMIZ1 (zinc finger MIZ-type containing 1)
- ZNF264 (zinc finger protein 264)
- ZNF266 (zinc finger protein 266)
- ZNF277 (zinc finger protein 277)
- ZNF292 (zinc finger protein 292)
- ZNF331 (zinc finger protein 331)
- ZNF83 (zinc finger protein 83)
- ZNF91 (zinc finger protein 91)

Decreased expression (117):
- JCHAIN (joining chain of multimeric IgA and IgM)
- CCND3 (cyclin D3)
- CFH (complement factor H)
- FKBP14 (FKBP prolyl isomerase 14)
- TCN1 (transcobalamin 1)
- NME1 (NME/NM23 nucleoside diphosphate kinase 1)
- CDC25A (cell division cycle 25A)
- PARP1 (poly(ADP-ribose) polymerase 1)
- YWHAE (tyrosine 3-monooxygenase/tryptophan 5-monooxygenase activation protein epsilon)
- CDC6 (cell division cycle 6)
- DUOX2 (dual oxidase 2)
- EPHX1 (epoxide hydrolase 1)
- ALDH3A1 (aldehyde dehydrogenase 3 family member A1)
- PHGDH (phosphoglycerate dehydrogenase)
- G6PD (glucose-6-phosphate dehydrogenase)
- TIGAR (TP53 induced glycolysis regulatory phosphatase)
- IDH1 (isocitrate dehydrogenase (NADP(+)) 1)
- GSTA1 (glutathione S-transferase alpha 1)
- PLAC8 (placenta associated 8)
- SPP1 (secreted phosphoprotein 1)
- DHCR24 (24-dehydrocholesterol reductase)
- NEFL (neurofilament light chain)
- BCAT1 (branched chain amino acid transaminase 1)
- CENPU (centromere protein U)
- PTGDS (prostaglandin D2 synthase)
- POLE2 (DNA polymerase epsilon 2, accessory subunit)
- SLC1A4 (solute carrier family 1 member 4)
- LYZ (lysozyme)
- RRM2 (ribonucleotide reductase regulatory subunit M2)
- DBI (diazepam binding inhibitor, acyl-CoA binding protein)
- GSTM3 (glutathione S-transferase mu 3)
- ASNS (asparagine synthetase (glutamine-hydrolyzing))
- RNF128 (ring finger protein 128)
- CTSC (cathepsin C)
- DTL (denticleless E3 ubiquitin protein ligase adapter)
- TMEM47 (transmembrane protein 47)
- AKR1C2 (aldo-keto reductase family 1 member C2)
- AKR1C1 (aldo-keto reductase family 1 member C1)
- CDK2 (cyclin dependent kinase 2)
- CKAP4 (cytoskeleton associated protein 4)
- HSPB8 (heat shock protein family B (small) member 8)
- PEX11A (peroxisomal biogenesis factor 11 alpha)
- TMEM97 (transmembrane protein 97)
- GATM (glycine amidinotransferase)
- ATP2A2 (ATPase sarcoplasmic/endoplasmic reticulum Ca2+ transporting 2)
- CLU (clusterin)
- CYP1B1 (cytochrome P450 family 1 subfamily B member 1)
- LMNB1 (lamin B1)
- ABCD3 (ATP binding cassette subfamily D member 3)
- RAB5IF (RAB5 interacting factor)
- HSPA5 (heat shock protein family A (Hsp70) member 5)
- CYB5A (cytochrome b5 type A)
- FEN1 (flap structure-specific endonuclease 1)
- MARS1 (methionyl-tRNA synthetase 1)
- ASPH (aspartate beta-hydroxylase)
- ICMT (isoprenylcysteine carboxyl methyltransferase)
- TECR (trans-2,3-enoyl-CoA reductase)
- HK2 (hexokinase 2)
- PRDX1 (peroxiredoxin 1)
- SEL1L3 (SEL1L family member 3)
- PGC (progastricsin)
- ALDH2 (aldehyde dehydrogenase 2 family member)
- ZWINT (ZW10 interacting kinetochore protein)
- TIMELESS (timeless circadian regulator)
- FBP1 (fructose-bisphosphatase 1)
- LGR5 (leucine rich repeat containing G protein-coupled receptor 5)
- NSF (N-ethylmaleimide sensitive factor, vesicle fusing ATPase)
- MSMO1 (methylsterol monooxygenase 1)
- TMPO (thymopoietin)
- AKR1B10 (aldo-keto reductase family 1 member B10)
- SNAP25 (synaptosome associated protein 25)
- TIMM17A (translocase of inner mitochondrial membrane 17A)
- HMGN3 (high mobility group nucleosomal binding domain 3)
- DDIT4 (DNA damage inducible transcript 4)
- NAT1 (N-acetyltransferase 1)
- PDIA3 (protein disulfide isomerase family A member 3)
- AKR1C3 (aldo-keto reductase family 1 member C3)
- PCLAF (PCNA clamp associated factor)
- MYCBP (MYC binding protein)
- DUT (deoxyuridine triphosphatase)
- HAT1 (histone acetyltransferase 1)
- PLOD2 (procollagen-lysine,2-oxoglutarate 5-dioxygenase 2)
- ATP1B1 (ATPase Na+/K+ transporting subunit beta 1)
- MYBL2 (MYB proto-oncogene like 2)
- BNIP3 (BCL2 interacting protein 3)
- MLLT11 (MLLT11 transcription factor 7 cofactor)
- PGAM1 (phosphoglycerate mutase 1)
- S100A11 (S100 calcium binding protein A11)
- TUBG1 (tubulin gamma 1)
- GSTT1 (glutathione S-transferase theta 1)
- CDC7 (cell division cycle 7)
- SELENOT (selenoprotein T)
- CTSZ (cathepsin Z)
- SDF2L1 (stromal cell derived factor 2 like 1)
- TARS1 (threonyl-tRNA synthetase 1)
- EIF4EBP1 (eukaryotic translation initiation factor 4E binding protein 1)
- MCM3 (minichromosome maintenance complex component 3)
- GGH (gamma-glutamyl hydrolase)
- TYMS (thymidylate synthetase)
- ALDH1A1 (aldehyde dehydrogenase 1 family member A1)
- PDIA4 (protein disulfide isomerase family A member 4)
- LRRC59 (leucine rich repeat containing 59)
- SMCO4 (single-pass membrane protein with coiled-coil domains 4)
- CD320 (CD320 molecule)
- TRIM16 (tripartite motif containing 16)
- MCM5 (minichromosome maintenance complex component 5)
- PCNA (proliferating cell nuclear antigen)
- PIR (pirin)
- GINS2 (GINS complex subunit 2)
- EIF5A (eukaryotic translation initiation factor 5A)
- HMGCS1 (3-hydroxy-3-methylglutaryl-CoA synthase 1)
- SLPI (secretory leukocyte peptidase inhibitor)
- TMT1A (thiol methyltransferase 1A)
- SKP2 (S-phase kinase associated protein 2)
- CCL19 (C-C motif chemokine ligand 19)
- KCNJ16 (potassium inwardly rectifying channel subfamily J member 16)
- SQLE (squalene epoxidase)
